Organism: Mus musculus
Source: Enrichr library RNAseq Automatic GEO Signatures Mouse
Set type: genes differentially expressed between conditions of a GEO RNA-seq study

Up-regulated or higher (250):
Abca3, Abca7, Abcb6, Acaa2, Ace, Acly, Aco2, Actb, Actg1, Actn4, Adam10, Adam8, Adcy7, Adgre1, Ahcy, Aip, Akt1, Aldh2, Aldh4a1, Amfr, Anapc2, Ankrd13b, Ano6, Anpep, Ap1g2,
Ap1m1, Ap2a1, Ap3d1, Arhgef1, Arl6ip5, Arpc1b, Asah1, Atp1a3, Atp6v0d1, Axl, B430305J03Rik, Bcam, Bcas3, Blzf1, Bsg, Bst1, C2cd4c, C3, Calr, Capn1, Ccdc107, Cd63, Cd74, Clip2, Clptm1,
Clptm1l, Cope, Creb5, Creg1, Crlf2, Csf2ra, Csf2rb2, Ctnnb1, Ctss, Ctsz, Cyba, Dapk3, Dctn1, Ddb1, Ddost, Diaph1, Dnm2, Dop1b, Dpp7, Dpp9, Dvl1, Eef1a1, Ehmt2, Eif3i, Eif5a,
Eno1, Erap1, Ergic3, Esyt1, F7, Fbxo6, Fermt3, Flna, G6pdx, Ganab, Gapdh, Gdi1, Glg1, GM10800, GM10801, Gm12481, Gm15387, GM15662, GM20425, Gm26992, Gm7536, Gnas, Gnb2, Gpat4, Grn,
Gsn, Gusb, H2-Ab1, H2-K1, H2ac15, H2ac18, H2ac20, H2ac21, H2ac4, H2ax, H2bc11, H2bc12, H2bc14, H2bc18, H2bc24, H2bc3, H2bc4, H2bc7, H3c11, H3c15, H3c2, H3c3, H3c6, H3c7, H4c1,
H4c11, H4c12, H4c16, H4c17, H4c18, H4c2, H4c3, H4c4, H4c6, H4c8, Hacl2, Hexb, Hvcn1, Hyou1, Idi1-ps1, Il11ra1, Impdh2, Inf2, Ints1, Ipo4, Isyna1, Itgb2, Itm2b, Itm2c, Kcnn4,
Lgmn, Lmna, Lpcat2, Lrmda, Lrp1, Man2b2, Mbtps1, Med12, Mfge8, Mgl2, Mgst3, Mpeg1, Mprip, Mroh1, Mtor, Mtrnr2l7, Nadk, Ncapd2, Ncln, Ndfip1, Nr1h2, Nup188, Ogdh, Ostc, Pcnx3,
Pdia3, Pdia4, Pepd, Pex5, Pfn1, Pgrmc1, Phb2, Plbd2, Plcg2, Pld3, Plod3, Plxna1, Plxnb2, Plxnd1, Polr2a, Ppib, Ppt2, Prdx4, Prkcd, Prpf8, Psph, Ptprs, Qpct, Rac1, Rbck1,
Rpl10-ps3, Rpl32, Rplp0, Rpn1, Rpn2, Rps2, Rps5, Rps6ka4, Sbf1, Scap, Scpep1, Sdc3, Shmt2, Sidt2, Sin3b, Skic2, Slamf8, Slc27a4, Snd1, Sptlc1, Ssh3, Sulf2, Surf4, Tbcd, Tcf25,
Tln1, Tmem109, Tmem38b, Tmem59, Traf7, Trap1, Trappc9, Trem2, Tsc2, Tyk2, Uba1, Uba52rt, Ube3b, Unc93b1, Uqcrc1, Usp5, Vasn, Vdac1, Vps51, Vwf, Wdr1, Wdr18, Wls, Yif1a, Yif1b

Down-regulated or lower (250):
Yod1, Dcst1, Gm6483, Cars2, Gm6211, Gm9085, Cand2, Upf3a, Slc15a1, Mterf3, Bbs5, Lsm12, Zfp9, E030030I06Rik, Ccdc38, Nexn, Hypk, Ccdc77, Tmem243, Ap1s3, Mmp17, Fbxw21, Dbf4, Lbhd1, Cep68,
Ncbp3, Gm29666, Dgke, Guf1, Btc, Pigu, Rhno1, AU022252, Swt1, Tmem263, Hnrnpa3, Amn1, Ccdc169, Rbm18, Zscan4d, Gpr151, Parva, Lrrc2, Luc7l3, Abhd18, Rnf167, Ramacl, Cep57, 6030445D17Rik, Zfp113,
Rnpc3, Zc3hc1, Oscp1, Gm17509, Rmi2, Arhgef26, Pigm, Gjc3, Kl, Glrx2, Grtp1, N4bp2l2, Zfp964, Rbm34, Ybey, Gdpd5, Terf1, Gm42878, Snrpc, Polr1g, Pramel12, Fam8a1, Polr3f, Odad1, Zfp799,
Dhdh, Fam161b, Cfl2, Dennd10, Bicd1, Snhg11, Gm10490, Leap2, Phkg1, Ptk6, Lyrm9, Cbr4, Gm21769, Slit2, 4930431P19Rik, Acer1, Homez, RP23-354L18.6, Fip1l1, Cyb5d2, Cntn1, Brf2, Tmcc1, Mettl3, Rtn2,
Slc10a1, Morc4, Psg16, Fam229b, Hnrnpa2b1, Glyat, Cxcr2, Pde4c, Rpl27rt, Gm2539, Zfp398, Grk1, Cfhr1, Supt7l, Nrip2, Alg11, Eif4ebp1, Slc25a53, Rhbdl2, Zrsr2, Trnt1, Jmjd4, Rsrc2, Gm19035, Nfe2l3,
Eif4e1b, Fam171a1, 5730480H06Rik, Acer2, Rpf1, Harbi1, Tom1l1, Dynlt1c, Isca1, Six4, Phykpl, Rplp1rt, Srr, Mrgpre, 3000002C10Rik, Mrpl51, Cbln3, Rxrg, Zfp874b, Gpn1, Cfap45, GM11032, Sap18, Wdr12, Ccdc174,
Gm6542, Anapc16, Tulp3, Col17a1, Tmem91, Pex1, Zfp709, Klhdc2, Rasgrp2, Pigl, Ilf2, Napb, Prl8a1, Vamp1, Nom1, Slc2a4rg-ps, Ythdc1, Rbbp6, Epb41l4a, Nlrp6, 4930526A20Rik, Noazfp, Atp1a2, Gfod2, Syt15,
Eapp, 2310022A10Rik, Zfp280d, Tprkb, Rabggtb, Alkbh1, Il17f, Zfp459, Fitm2, Gm4925, Rpgrip1, Slc6a20b, Carf, Pecam1, Gm17084, Bdh2, Gm57858, Adgrv1, 2310057M21Rik, Chek2, Slc22a15, Mkln1, Rab14, Tlcd1, Trim59,
Usp50, Mettl23, Crebzf, Tmem60, Hyls1, Ube2t, Zbtb37, Tmem69, Rmp64, Dennd2a, Dnah14, Nmd3, Tctn1, Zcrb1, Cdnf, Gemin2, Gal3st2c, Mplkip, Sgpp2, Best1, Uggt2, Fgl1, Nkiras1, Map3k12, Ankrd39,
Dclre1b, Clk4, Slc23a1, Vmp1, Ermp1, Fgd4, Slc25a42, Dcph1, Clk1, Tph1, Trpc7, Itfg2, Nif3l1, Senp7, Nvl, Fbxl18, Polg2, Mamdc4, Lhx6, Cep44, Tti2, Zfp979, Ulk4, Cpm, Nanos1

Gene list: Resolution Modeling Dynamic Strategies GSE56977 1
Study: GSE56977
